Organism: Homo sapiens
Source: Enrichr library LINCS L1000 Chem Pert
Set type: genes differentially expressed after treatment with a drug or compound
Resource: https://clue.io/

Up-regulated or higher (79):
- ACAA2 (acetyl-CoA acyltransferase 2)
- ADCY2 (adenylate cyclase 2)
- ADH5 (alcohol dehydrogenase 5 (class III), chi polypeptide)
- ADM (adrenomedullin)
- AKR1C1 (aldo-keto reductase family 1 member C1)
- ALDH3A2 (aldehyde dehydrogenase 3 family member A2)
- ALG8 (ALG8 alpha-1,3-glucosyltransferase)
- ALOX5AP (arachidonate 5-lipoxygenase activating protein)
- ANXA2P1 (annexin A2 pseudogene 1)
- AP3S2 (adaptor related protein complex 3 subunit sigma 2)
- APBB2 (amyloid beta precursor protein binding family B member 2)
- APEH (acylaminoacyl-peptide hydrolase)
- ARG2 (arginase 2)
- ARL3 (ARF like GTPase 3)
- ASMT (acetylserotonin O-methyltransferase)
- ASPN (asporin)
- ASRGL1 (asparaginase and isoaspartyl peptidase 1)
- ATF7IP (activating transcription factor 7 interacting protein)
- ATP9A (ATPase phospholipid transporting 9A)
- ATXN7L1 (ataxin 7 like 1)
- BMP3 (bone morphogenetic protein 3)
- BRD3OS (BRD3 opposite strand)
- CAB39 (calcium binding protein 39)
- CACNA1I (calcium voltage-gated channel subunit alpha1 I)
- CASP1 (caspase 1)
- CAV1 (caveolin 1)
- CCDC15 (coiled-coil domain containing 15)
- CCL25 (C-C motif chemokine ligand 25)
- CCND2 (cyclin D2)
- CD33 (CD33 molecule)
- CDKN1B (cyclin dependent kinase inhibitor 1B)
- CHRM3 (cholinergic receptor muscarinic 3)
- CYLD (CYLD lysine 63 deubiquitinase)
- DICER1 (dicer 1, ribonuclease III)
- DLGAP1 (DLG associated protein 1)
- DVL1 (dishevelled segment polarity protein 1)
- EMC7 (ER membrane protein complex subunit 7)
- ERG (ETS transcription factor ERG)
- FAM53B (family with sequence similarity 53 member B)
- FBXO11 (F-box protein 11)
- GFAP (glial fibrillary acidic protein)
- GLRA3 (glycine receptor alpha 3)
- GRID2 (glutamate ionotropic receptor delta type subunit 2)
- GYS1 (glycogen synthase 1)
- H2BC8 (H2B clustered histone 8)
- HADHA (hydroxyacyl-CoA dehydrogenase trifunctional multienzyme complex subunit alpha)
- HBB (hemoglobin subunit beta)
- HOXB8 (homeobox B8)
- HSP90B1 (heat shock protein 90 beta family member 1)
- HSPH1 (heat shock protein family H (Hsp110) member 1)
- IFT74 (intraflagellar transport 74)
- IGHM (immunoglobulin heavy constant mu)
- IL13RA1 (interleukin 13 receptor subunit alpha 1)
- LSM14A (LSM14A mRNA processing body assembly factor)
- MAIP1 (matrix AAA peptidase interacting protein 1)
- MELK (maternal embryonic leucine zipper kinase)
- MFSD1 (major facilitator superfamily domain containing 1)
- MIF (macrophage migration inhibitory factor)
- MNAT1 (MNAT1 component of CDK activating kinase)
- NPC1 (NPC intracellular cholesterol transporter 1)
- NPEPL1 (aminopeptidase like 1)
- NPRL3 (NPR3 like, GATOR1 complex subunit)
- NREP (neuronal regeneration related protein)
- NRF1 (nuclear respiratory factor 1)
- NUDT21 (nudix hydrolase 21)
- PDE4DIP (phosphodiesterase 4D interacting protein)
- PHGDH (phosphoglycerate dehydrogenase)
- PHKB (phosphorylase kinase regulatory subunit beta)
- PNOC (prepronociceptin)
- PTK2B (protein tyrosine kinase 2 beta)
- RAB11FIP2 (RAB11 family interacting protein 2)
- RBM15B (RNA binding motif protein 15B)
- REEP4 (receptor accessory protein 4)
- RETREG2 (reticulophagy regulator family member 2)
- RPA1 (replication protein A1)
- RRP1B (ribosomal RNA processing 1B)
- SLC27A3 (solute carrier family 27 member 3)
- SNCA (synuclein alpha)
- ZXDB (zinc finger X-linked duplicated B)

Down-regulated or lower (58):
- ABL1 (ABL proto-oncogene 1, non-receptor tyrosine kinase)
- ADAP1 (ArfGAP with dual PH domains 1)
- ADRA1A (adrenoceptor alpha 1A)
- AHNAK (AHNAK nucleoprotein)
- ALPL (alkaline phosphatase, biomineralization associated)
- ANAPC5 (anaphase promoting complex subunit 5)
- APOA1 (apolipoprotein A1)
- ARHGAP28 (Rho GTPase activating protein 28)
- ASXL2 (ASXL transcriptional regulator 2)
- ATF1 (activating transcription factor 1)
- BATF (basic leucine zipper ATF-like transcription factor)
- BBS4 (Bardet-Biedl syndrome 4)
- BIN3-IT1 (BIN3 intronic transcript 1)
- BLTP1 (bridge-like lipid transfer protein family member 1)
- CA12 (carbonic anhydrase 12)
- CAPZA2 (capping actin protein of muscle Z-line subunit alpha 2)
- CBFA2T2 (CBFA2/RUNX1 partner transcriptional co-repressor 2)
- CCL5 (C-C motif chemokine ligand 5)
- CCND2 (cyclin D2)
- CD164 (CD164 molecule)
- CD40 (CD40 molecule)
- CD8B (CD8 subunit beta)
- CDKL3 (cyclin dependent kinase like 3)
- CFAP45 (cilia and flagella associated protein 45)
- CFLAR (CASP8 and FADD like apoptosis regulator)
- CLCN7 (Cl-/H+ antiporter 7)
- CLPX (caseinolytic mitochondrial matrix peptidase chaperone subunit X)
- CTAG2 (cancer/testis antigen 2)
- DKK3 (dickkopf Wnt signaling pathway inhibitor 3)
- DLGAP1 (DLG associated protein 1)
- DLGAP4 (DLG associated protein 4)
- DNAI2 (dynein axonemal intermediate chain 2)
- DNAJC24 (DnaJ heat shock protein family (Hsp40) member C24)
- DSG2 (desmoglein 2)
- E2F4 (E2F transcription factor 4)
- EHMT1 (euchromatic histone lysine methyltransferase 1)
- EP400 (E1A binding protein p400)
- FXYD5 (FXYD domain containing ion transport regulator 5)
- GNAS (GNAS complex locus)
- HEBP1 (heme binding protein 1)
- HNRNPH3 (heterogeneous nuclear ribonucleoprotein H3)
- IARS2 (isoleucyl-tRNA synthetase 2, mitochondrial)
- IL16 (interleukin 16)
- IREB2 (iron responsive element binding protein 2)
- ITCH (itchy E3 ubiquitin protein ligase)
- ITIH4 (inter-alpha-trypsin inhibitor heavy chain 4)
- KCND3 (potassium voltage-gated channel subfamily D member 3)
- KCNMA1 (potassium calcium-activated channel subfamily M alpha 1)
- KIF18B (kinesin family member 18B)
- KRT31 (keratin 31)
- NAXD (NAD(P)HX dehydratase)
- NOTCH1 (notch receptor 1)
- PLEKHH3 (pleckstrin homology, MyTH4 and FERM domain containing H3)
- PRKCI (protein kinase C iota)
- TAX1BP3 (Tax1 binding protein 3)
- XBP1 (X-box binding protein 1)
- ZNF821 (zinc finger protein 821)
- ZSCAN18 (zinc finger and SCAN domain containing 18)

Gene list: CPC006 MDST8 6H-pnu 74654-80.0
